Experiment: SETDB1 KD THP1 HUMAN GSE103409 SGRNA6DAY4 RNASEQ DOWN
Species: Homo sapiens
Database: ChEA3 benchmark signatures
Content: genes that go down after a single transcription factor is knocked out, knocked down or overexpressed (GEO study)

Genes (221):
AARS1, ACTR2, AGXT, ALDH1L2, ALDOA, ANXA4, ANXA5, AP1S2, APLP2, ARL6IP1, ARL8B, ARPC2, ARPC3, ARPC5, ASAH1, ASS1, ATF4, ATF5, ATP6AP2, AZU1, B2M, BNIP3, BSG, BTG2, CAP1,
CAPZA1, CBS, CCL3, CCL5, CCNI, CD74, CD99, CDC42, CDC42EP3, CDK5RAP3, CDKN1A, CES1, CFL1, CHI3L1, CIMAP1B, CLIC4, COL9A2, CSDE1, CTSB, CTSD, CYP51A1, DAZAP2, DDX17, DDX60L, DENND3,
DHCR24, DOCK8, DPYSL2, EIF1, EIF3CL, EMB, EPRS1, ERBIN, ERP29, FADS2, FAM107B, FCER1G, FCGR1BP, FCGRT, FDFT1, FDPS, FOS, FTH1, FTL, GARS1, GLO1, GLUL, GNAS, GPCPD1, H1-0,
H2AZ1, H3-3A, HDGF, HIPK3, HLA-A, HLA-B, HLA-C, HMGB1, HMGCS1, HMGN1, HMGN2, HNRNPC, HNRNPH1, HNRNPU, HSD17B12, IARS1, IDI1, IFI27, IFI30, IFI44, IFI44L, IFI6, IFITM3, IL4I1, INSIG1,
IRF2BP2, ITGAX, ITGB2, ITM2B, LDHA, LGALS3BP, LOC102724594, LST1, LY6E, MACROH2A1, MFSD2A, MSMO1, MSN, MT-ATP6, MT-ND1, MT-ND2, MT-ND3, MT-ND4, MT-ND5, MTHFD2, MTND2P28, MTRNR2L1, MTRNR2L12, MTRNR2L8, MYL12A,
MYL6, MYO1G, NAP1L1, NCF1, NFKBIA, NID1, NPC2, NRDC, NREP, NUCB2, NUCKS1, OGA, OGFRL1, OGT, OS9, P4HB, PABPC1, PDE7A, PDIA3, PHGDH, PKM, PLD3, PLEK, PLIN2, PNCK,
PPIA, PPT1, PSAT1, PTMA, PTPN12, RAC2, RHOA, RNASE2, RPL12, RPL22, RPL34, RPL39, RPS29, RPS7, RTN3, RTN4, S100A11, S100A4, SCPEP1, SDCBP, SENP6, SH3BGRL, SH3BGRL3, SHMT2, SLC22A5,
SLC3A2, SLC6A8, SLC7A5, SMN2, SMOC2, SQSTM1, SREBF2, SRGN, SRP9, STARD4, STING1, STMN1, SUB1, SUMO1, TAPBP, TCIRG1, TIMP1, TIMP3, TMEM123, TMSB10, TMSB4X, TNFAIP2, TNFAIP3, TOX4, TPM2,
TPM3, TPM4, TPP1, TRIB3, TSPO, TUBA1B, TXNIP, UBC, UBE2J1, UBE2V1, VEGFA, VIM, WARS1, WSB1, XBP1P1, XPOT, YARS1, YBX1, YWHAB, YWHAZ, ZEB2
